Gene list: Genes Up-Regulated In Striatum Of HdhQ175 Mice GSE89505
Species: Mus musculus
Database: Enrichr library HDSigDB Mouse 2021
Study: GSE89505
Set type: gene signatures collected for Huntington's disease research
Resource: https://www.hdinhd.org/

Genes (886):
A2m, Abca1, Abca7, Abcb10, Abhd1, Acot1, Acp7, Acy3, Ada, Adam18, Adamts12, Adamts19, Adamts6, Adcyap1, Aff2, Afmid, Agpat2, Ahi1, Ahnak2, Ahrr, Akain1, Aldh1b1, Alx4, Amn, Angpt1,
Angptl3, Ankrd34c, Ankrd45, Anxa5, Anxa9, Ap5b1, Aqp11, Ar, Arhgap36, Arhgef37, Arid5b, Arl10, Arl11, Armcx4, Armcx5, Armcx6, Arpc1b, Arrdc1, Asap3, Asb16, Ascl1, Asf1b, Asl, Aspdh, Asxl3,
Atad2b, Atf3, Atg9b, Atp10b, Atp4a, Atp6v1a, Atp6v1b1, Aurkb, Aurkc, Avpr1a, B3gnt4, Bag2, Baiap3, Barx1, Bche, Bend3, Best3, Bfsp1, Bfsp2, Bhlhe22, Bhlhe23, Bid, Birc5, Bmp4, Brca1,
Brinp3, Brs3, Btc, C1qtnf6, Camk2d, Cand2, Capg, Capn12, Capns2, Caprin2, Card19, Casq1, Casr, Cast, Catsper3, Cbx4, Cbx8, Ccdc138, Ccdc158, Ccdc166, Ccdc177, Ccdc87, Ccl3, Ccl4, Ccr1,
Cd180, Cd2, Cd200, Cd22, Cd28, Cd300lb, Cd36, Cd74, Cd82, Cd8a, Cdc20, Cdc25a, Cdc42ep1, Cdc45, Cdc50b, Cdca2, Cdca3, Cdca7l, Cdh15, Cdh18, Cdh22, Cdh6, Cdhr3, Cdkl1, Cdkn1c,
Cdkn2a, Cela1, Cenpe, Cep164, Cep55, Cfap184, Cfap299, Cfap45, Cfap61, Chd3, Chdh, Chit1, Chl1, Chp2, Chrnb4, Chst3, Chst8, Chtf18, Cidea, Cilp2, Cimap1d, Cimip2b, Cited2, Ckap2, Ckap2l,
Cks1b, Cks2, Cldn14, Cldn17, Cldn20, Cldn8, Clec7a, Cnksr3, Cnmd, Cnpy1, Cnrip1, Cntn6, Cntrl, Col2a1, Col3a1, Col5a2, Col5a3, Col6a2, Col9a1, Col9a2, Col9a3, Comp, Cox6b2, Cpox, Cpxm2,
Cracd, Cracr2a, Creb3l2, Creb3l3, Crybb3, Cst7, Ct55, Ctf1, Ctse, Ctss, Ctxn2, Cubn, Cxcl11, Cxcl5, Cxxc4, Cyb5r1, Cyb5r2, Cybb, Cyp19a1, Cyp26b1, Cyp27a1, Cyp39a1, Cyp4x1, Dach2, Dcaf12l2,
Dct, Dcx, Ddr1, Ddx60, Dgka, Dgkk, Dhrs1, Diaph3, Dkk1, Dleu7, Dlgap5, Dll3, Dlx2, Dlx4, Dmrt2, Dmrt3, Dmrta1, Dnah8, Dnmt3l, Dock11, Dok6, Dppa2, Dpyd, Dpysl3, Dpysl5,
Draxin, Dsc1, Dse, Dsg2, Dsp, Dtl, Duoxa1, Dusp15, Dusp16, Dusp23, Dynlt5, E2f2, Ece2, Echdc2, Ect2, Eda2r, Eef1akmt3, Efcab9, Efna4, Efr3a, Ehd4, Eif2ak2, Emilin2, Emx2, Emx2os,
En1, En2, Enkur, Enpp1, Enpp3, Enpp6, Epb41l4b, Eps8l1, Erap1, Ercc6l, Erich2, Erich5, Ern2, Esco2, Esr1, Esr2, Esrp1, Evc2, Evi2, Eya1, Eya4, Faah, Fabp7, Fahd2a, Faim2,
Fam107b, Fam169a, Fat1, Fbn1, Fcrl6, Fgd3, Fgd4, Fgf10, Fgf22, Fgf23, Fgf5, Fgfr4, Fgl2, Fgr, Fibin, Fignl1, Fkbp11, Fkbp14, Fkbp1b, Fkbp7, Flnc, Folh1, Foxa1, Foxm1, Fstl5,
Gabra5, Gabre, Gale, Galns, Galnt10, Garem2, Gbp2b, Gdf7, Gemin7, Gfap, Ggact, Ggn, Ggt6, Gins3, Gjb4, Gjc2, Glipr1, Glra2, Glra3, Glrx, Gng11, Gng3, Gng4, Gp9, Gpr101,
Gpr135, Gpr15, Gpr161, Gpr183, Gpr21, Gpr45, Gpr50, Gpr62, Gpr65, Gpr84, Gprasp1, Gprasp2, Gprin1, Gprin2, Greb1, Greb1l, Grk4, Gsto1, Gsx1, Gsx2, Gtse1, Gucy2f, Guf1, H2ac13, H2ac19,
H2ac23, H2bc6, H4c14, H4c6, Hcar2, Hcn3, Hcrtr2, Hdac1, Hes6, Hexim2, Hhipl1, Hipk2, Hlx, Hnf1b, Hook2, Hotairm1, Hoxa1, Hoxa2, Hoxa3, Hoxa4, Hoxa5, Hoxa7, Hoxb13, Hoxb2, Hoxb3,
Hoxb5, Hoxb6, Hoxb8, Hoxb9, Hoxc10, Hoxc13, Hoxc4, Hoxc5, Hoxc6, Hoxc8, Hoxc9, Hoxd1, Hoxd3, Hoxd8, Hoxd9, Hpgd, Hps6, Htr2c, Hyal2, Hyal3, Icam4, Ifi44, Ifit1bl1, Ifngr2, Ifnlr1,
Igf2bp3, Igsf10, Igsf3, Il11, Il12rb1, Il13ra1, Il17b, Il17rb, Il1rl2, Il25, Il27ra, Il7r, Ildr1, Ildr2, Insyn2b, Irf7, Irx2, Irx3, Irx5, Isl2, Islr2, Ism2, Itga4, Itgad, Itgax,
Itgb3, Itk, Iyd, Jhy, Kazald1, Kbtbd13, Kbtbd6, Kcna3, Kcnh8, Kdf1, Khdrbs2, Kif11, Kif18a, Kif20b, Kif26b, Kif2c, Kif7, Kifc5b, Klf14, Klhl1, Klhl14, Klhl4, Klk8, Kndc1, Krt1,
Krt20, L3mbtl3, Lad1, Lag3, Lancl2, Large2, Lbx1, Lcmt2, Lcp1, Lctl, Lgals2, Lgals3, Lgals3bp, Lhfpl2, Lhfpl5, Lhx1, Lhx4, Lhx5, Lin28b, Lingo4, Lmntd1, Lmx1b, Lpo, Lrch4, Lrfn1,
Lrmda, Lrrc55, Lrriq1, Lrrn1, Lrrn3, Ly9, Mab21l2, Mab21l3, Macrod1, Maged2, Magee2, Magel2, Map3k21, Map7d3, Marcksl1, Mastl, Matn1, Matn2, Mblac2, Mc2r, Met, Mex3a, Mgarp, Mgat4c, Mief2,
Mif4gd, Minar1, Mir22hg, Mlip, Mlkl, Mmp11, Mmp12, Mmp2, Mob3b, Morc4, Mpdz, Mrap2, Mrgpre, Mri1, Ms4a1, Msrb2, Msrb3, Mstn, Mta3, Mtcl2, Mug5, Mx2, Mybl1, Myl6b, Mymk,
Myzap, N4bp2, Naaladl1, Nagk, Nanos3, Ncapg, Ncaph, Nckap5, Ndst3, Ndst4, Nelfb, Neurod1, Nexmif, Nfe2l3, Nfxl1, Nfya, Nfyc, Ngb, Nhlh2, Nhs, Nif3l1, Ninj1, Nkain3, Nkpd1, Nkx2-2,
Nkx2-3, Nkx6-1, Nox4, Npr2, Nrip2, Nrn1, Nsl1, Nsun7, Nts, Nudt12, Nudt6, Nup93, Nutm1, Nxph4, Oas2, Olfm2, Olfm3, Olig1, Olr1, Onecut1, Onecut2, Oprl1, Orc1, Osbpl5, Otogl,
Oxtr, P4ha3, Pafah1b3, Parp8, Parpbp, Pax1, Pax2, Pax6, Pbk, Pcbd2, Pcdh10, Pcdh11x, Pcdh15, Pcdh18, Pcdh19, Pcdh20, Pcdhb16, Pcdhb17, Pcdhb18, Pcdhb19, Pcdhb2, Pcdhb22, Pcdhb3, Pcdhb4, Pcdhb7,
Pcsk1, Pdcd1, Pdk1, Pgc, Pid1, Piezo2, Pik3c2g, Pinlyp, Pitx2, Pkd1l1, Pkdcc, Pla2g4a, Plcz1, Pld6, Plekhs1, Plin5, Plpp2, Plscr5, Plxna3, Plxnb3, Pnma1, Pnma3, Pof1b, Poglut3, Pola2,
Polr2a, Pou4f1, Pou4f2, Pou4f3, Pou6f2, Ppcs, Ppl, Ppp1r17, Ppp1r26, Ppp1r3e, Prdm12, Prdm8, Prim1, Prkcq, Prkra, Prob1, Prox1, Prr11, Prr13, Prr19, Prrg1, Prrg3, Prss16, Psme1, Ptgr1,
Ptgs1, Ptpdc1, Ptpn20, Ptprc, Ptpro, Ptx3, Pygo1, Rab32, Rab44, Rab9b, Rad18, Rad51, Rad51ap1, Rad51ap2, Rag1, Ranbp17, Rasef, Rasl12, Rassf10, Rassf6, Rassf8, Rbbp8, Rbm11, Rdh12, Rdx,
Recql4, Relb, Rfx6, Rgs13, Rgs19, Rgs9bp, Rgsl1, Rhov, Ribc2, Rln1, Rnasel, Rnd1, Rnf217, Rnf43, Rprm, Rps6ka6, Rs1, Rsad2, Rtp4, Runx2, Runx3, S100a9, S100b, Sack1b, Samd14,
Sat2, Sccpdh, Scml2, Scml4, Scn9a, Sco2, Sctr, Sema3d, Serpinb10, Serpinc1, Sfmbt2, Sgo1, Sh3bgrl, Sh3yl1, Shbg, Shisa3, Shox2, Shroom3, Siah3, Siglecl2, Sim2, Six6, Skida1, Skor1, Slamf8,
Slamf9, Slc13a1, Slc16a14, Slc16a3, Slc1a6, Slc1a7, Slc25a24, Slc26a9, Slc27a2, Slc27a6, Slc2a9, Slc34a3, Slc35g2, Slc39a4, Slc39a6, Slc44a4, Slc45a3, Slc5a11, Slc5a5, Slc68a2, Slc6a5, Slit2, Slitrk1, Slitrk6, Slpi,
Smc2, Smim24, Smoc1, Smtnl2, Smyd4, Snx12, Sord, Sostdc1, Sox11, Sox3, Sox4, Sp5, Spag6l, Spata1, Spata32, Spc24, Spdl1, Spint2, Spn, St14, Stat1, Steap2, Stil, Stk3, Stk33,
Stk36, Stmn2, Stxbp6, Styk1, Sulf2, Sult2b1, Sumf2, Sycp2l, Syde2, Syp, Syt15, Taf4b, Taf7l2, Tal1, Tapbpl, Tas1r3, Tbx5, Tceal9, Tcfl5, Tcp11l1, Tdrd5, Tdrd6, Tedc1, Tenm1, Tent5c,
Tert, Tespa1, Tex9, Tfap4, Tgfb1i1, Thbs1, Thbs2, Tigd4, Timp2, Tlr2, Tlx2, Tm4sf5, Tmc3, Tmc6, Tmem102, Tmem117, Tmem130, Tmem144, Tmem171, Tmem182, Tmem196, Tmem200a, Tmem200c, Tmem210, Tmem255a,
Tmem26, Tmem86b, Tmprss5, Tmtc4, Tmub1, Tnfrsf11b, Tnfrsf13c, Tnfsf13b, Tnfsf8, Tnip3, Tnnt2, Tonsl, Tox3, Tpx2, Tradd, Trhr, Trim17, Trim56, Trim7, Trmt2b, Trpc5, Trpc7, Trpm8, Tspan6, Ttc28,
Ttf2, Tubb2a, Tunar, Tusc1, Twist1, Tymp, Ube2t, Ucma, Ugt2a1, Ulbp1, Usp18, Usp29, Usp51, Vax2, Vgll2, Vill, Vim, Vps37d, Vsig8, Vstm2a, Vwa5b2, Vwde, Wdr5b, Wdr6, Wdr62,
Wdsub1, Wls, Wnt3, Wt1, Xirp1, Xpnpep2, Zbtb32, Zbtb7c, Zc3hav1, Zfp92, Zyx
